DCN
Homo sapiens, Harmonizome dataset LINCS L1000 CMAP CRISPR Knockout Consensus Signatures

decorin. The protein encoded by this gene is a small cellular or pericellular matrix proteoglycan that is closely related in structure to biglycan protein. The encoded protein and biglycan are thought to be the result of a gene duplication. This protein is a component of connective tissue, binds to type I collagen fibrils, and plays a role in matrix assembly. It contains one attached glycosaminoglycan chain. This protein is capable of suppressing the growth of various tumor cell lines. There are multiple alternatively spliced transcript variants known for this gene. This gene is a candidate gene for Marfan syndrome. [provided by RefSeq, Jul 2008] (NCBI Entrez Gene Database, 1634)

Link: https://ncbi.nlm.nih.gov/gene/1634
Set type: gene perturbation
Association: gene-gene associations by differential expression of gene A following perturbation of gene B
Measurement: gene expression by L1000 assay

Increased expression (250):
ALDH1A1 CA2 SMC1A XIC PLBD1 ARPP19 C1QB DAPK1 CHI3L1 SPINK1 AKR7A2 MMP12 RARRES1 TMC5 GAREM1 REG3A C1QA LGR5 H1-0 KRAS LCN2 ACTN1 TNFAIP2 SRC RNASE1
SLC4A4 CDC20 GCNT3 CD163 SOX9 GPX2 LYN EML3 ABL1 CPM PCDH9 HMGCS1 ENC1 PER2 AKAP12 NEAT1 PRR7 EIF5A MYO5C REG1A CDC42 TFF3 PLEKHB1 ACTB TRIB2
EIF1AX TCN1 UNC13B GABRP TOX3 UBE2M MELK ETNK1 CD209 GATM TBL1X MED22 ALDH3A1 ABCC3 MYRF ZNF91 CXCL5 SLC12A2 H2AX SPTBN1 GDF15 AKR7A3 GLUL LTBP2 FXYD2
FOXG1 ARHGEF12 BEX1 SNRNP70 VSIG4 CSNK1D NFAT5 AK4 PIR NCOA3 SEC14L1 COG7 GAB2 MEIS2 ARID1A MTUS1 CNN3 MLXIP IFRD2 ADM AGR2 ARHGAP26 CCL13 EZR DHDDS
SRSF1 JMJD6 PEG10 AKR1B10 DYNC1LI2 IQGAP2 TMOD3 MFHAS1 PRF1 PRPF31 SPON2 ANXA3 CSNK1A1 CHST2 PLPP3 STK39 SLC25A13 NQO1 F13A1 MUC5B BCL3 HNMT AGAP1 RHOA EML4
DEPP1 GPR37 ALDH1A2 PUF60 KLF6 ACADVL C2CD5 PRKCB KAZN PFKFB3 TLE4 PIM1 TM4SF4 HNRNPM TMEM176B LMNB2 GPR88 KIF1B TESC PSMC3 EEIG1 SLAMF8 NAA15 RGL1 MED1
SPATS2L ELOVL5 H2AC25 SIX2 NARF PTBP1 PTPRN2 TSPAN8 RTN4 LYZ RAB14 EFNB2 OSBPL10 BCL2L1 GSDMB FUT2 PCSK5 S100P MT1E DNAJA3 MYO1E TGM2 PGC PITX1 HS2ST1
BSG TRIM28 DKK1 HP KRT81 FCGBP COX8A PXDN TUBB2A GNA11 KCTD14 IGFBP2 FOXO3 CCND1 FRS2 KDM6A TNPO2 MAST2 GMDS FABP5 MS4A4A ELANE MAP4K3 ABHD2 CXCL9
TPBG HSPA1A CHD4 EPHB3 FBN2 PRKCA KLK12 PON2 LRRC59 ME3 ATP8B1 CKAP5 ARGLU1 ME1 MARK2 NIP7 TRIM44 GRAMD4 PRKCSH FGL1 AQP5 CELF1 NEK4 CNTN1 FOLR2
UBE2S TFPI PROM1 WASHC4 CTDSPL CALCA UBA6 CCNT1 MS4A6A ELF3 DENND4C GTF3C1 ZNF432 CEACAM5 PPP4C CNOT2 GSPT1 SPIN1 MUC4 LACTB2 ECHDC2 ITGA6 SPAG1 MRTO4 NCAM1

Decreased expression (248):
GNAS IFIT1 KDM5D EIF1AY PCNA SCGB2A2 SCGB1D2 SPARC RPS4Y1 SRPX ISG15 SCGB2A1 LUM IFI44L SNAP25 THBS2 IFI27 DEGS1 PTGS2 NVL IFI44 CLIC3 CEMIP ASS1 SLC1A1
RTN2 MX1 OLFM1 ASPN JCHAIN ADIRF DDX3Y IFI16 IFI6 EVI2A DMTF1 BEX4 SLPI NELL2 RBM34 SNAI2 KCNJ16 KRT15 HERC6 YPEL5 COL11A1 EHD3 MEIS1 SMYD3 ARHGAP29
CCNG1 IL6 LRRC15 CLIC5 DCN IGF1 FRZB CXCL14 EGFL6 HERC5 TIMP3 SORD CNIH4 OAS1 DSP HACD1 TMEM243 RFTN1 NEFH DNAJB9 SCUBE2 BTG3 MXI1 NQO2 GREM1
NRN1 OGN AEBP1 HTRA1 L1CAM LPXN WIPI1 HOPX SCNN1A STON1 RGS10 THBD PRRX1 FNBP1 LGALS3BP PTGDS KRT13 POMZP3 MAT2B BPHL PRNP SERPINE2 MATN2 ADD3 ARMCX2
GAS1 COL10A1 LPAR6 FBXO28 ZNF185 ECM2 TSPAN7 USP9Y SEMA3C HGF STK10 CDH1 SLC16A6 ESR1 LOX FZD1 ATOX1 IRF7 SEMA5A NT5E KRCC1 PKP1 PCYOX1L MSLN EIF4A2
NPTX2 CEBPA DNAJC12 FAM162A SH3YL1 FOLR1 TRIM22 EGR2 WFDC1 BCHE JAM2 VCAN COL6A1 KRT5 VNN1 COL6A3 HK2 NUAK1 ECM1 ENPP1 KLF4 SSR4 SAT1 ZFPM2 COMP
ADARB1 ZBED2 SLC24A3 CPA3 PDLIM3 LRRC17 LAMB3 LAMP3 FBLN1 SGK1 ODC1 OAS2 NPY1R ADCY1 TPSAB1 FST PDGFC CD96 GGH RECK EEF1A2 PDZRN3 LY6E WDR26 NTRK2
ANKS1B CTSK KRT19 FHL1 PTH2R SNHG32 ACTA2 TTTY15 TNFSF13B SLC25A46 CD69 MTARC1 CCL21 DDX60 ID4 SERPINA1 PDLIM2 PRSS21 FGFR2 HLA-B TDP2 S100A2 MAF GINS1 TNNC1
MGMT SP110 PDIA3 S100A7 CYP4B1 RADX CALD1 MX2 ANXA6 EAPP ANGPTL2 IFIT5 ALDH5A1 PDE6D FBXO21 FLRT3 SV2B LYRM1 LAPTM4A SARS1 WIPF1 SPOCK1 C14orf132 RPA3 FBXO11
EPYC NHLH2 ATP2A2 RSAD2 ACOT13 GPX7 IL1B COL16A1 RFC5 RIGI NFE2L2 PDGFRL HLA-DRA ANOS1 EAF2 ABHD6 MIR22HG COL15A1 MB HINT1 IFIT3 FZD10 MYO1C
